Organism: Homo sapiens
Source: Harmonizome dataset LINCS L1000 CMAP Signatures of Differentially Expressed Genes for Small Molecules
Set type: small molecule perturbation
Association: gene-small molecule associations by differential expression of gene following small molecule perturbation
Measurement: gene expression by L1000 assay

Increased expression (44):
- 1060P11.3
- APOD (apolipoprotein D)
- AZU1 (azurocidin 1)
- BTG1 (BTG anti-proliferation factor 1)
- CCL5 (C-C motif chemokine ligand 5)
- CRIM1 (cysteine rich transmembrane BMP regulator 1)
- CYP1B1 (cytochrome P450 family 1 subfamily B member 1)
- DEFA4 (defensin alpha 4)
- DUSP5 (dual specificity phosphatase 5)
- EGFL6 (EGF like domain multiple 6)
- ELANE (elastase, neutrophil expressed)
- EPAS1 (endothelial PAS domain protein 1)
- FNDC3B (fibronectin type III domain containing 3B)
- GNLY (granulysin)
- GPX2 (glutathione peroxidase 2)
- GSTA1 (glutathione S-transferase alpha 1)
- GZMB (granzyme B)
- GZMH (granzyme H)
- HBB (hemoglobin subunit beta)
- HCAR3 (hydroxycarboxylic acid receptor 3)
- HMOX1 (heme oxygenase 1)
- HS3ST1 (heparan sulfate-glucosamine 3-sulfotransferase 1)
- HSPA6 (heat shock protein family A (Hsp70) member 6)
- IGF2BP3 (insulin like growth factor 2 mRNA binding protein 3)
- IGFBP3 (insulin like growth factor binding protein 3)
- LRP4 (LDL receptor related protein 4)
- NKG7 (natural killer cell granule protein 7)
- NR0B1 (nuclear receptor subfamily 0 group B member 1)
- OLFM4 (olfactomedin 4)
- PRKCD (protein kinase C delta)
- PRTN3 (proteinase 3)
- RAP1GAP (RAP1 GTPase activating protein)
- RNASE2 (ribonuclease A family member 2)
- RNASE3 (ribonuclease A family member 3)
- SFRP4 (secreted frizzled related protein 4)
- SMAD3 (SMAD family member 3)
- TCF4 (transcription factor 4)
- TENT5A (terminal nucleotidyltransferase 5A)
- TFAP2B (transcription factor AP-2 beta)
- TKTL1 (transketolase like 1)
- TRIM2 (tripartite motif containing 2)
- TSC22D3 (TSC22 domain family member 3)
- TSKU (tsukushi, small leucine rich proteoglycan)
- WNT5A (Wnt family member 5A)

Decreased expression (37):
ACTN1, AP2S1, BAG3, C3, CPE, EGR1, EVL, GALNT6, GPX3, HIGD1A, HSPA8, IFITM2, IFITM3, KRT14, KRT23, LYSET, MSMO1, MSRB2, MUC1, NCK1, NUSAP1, PAM, PCLAF, PLK2, POLR2L,
PTGS1, REEP5, S100A7, SPDEF, SPRY1, ST6GALNAC2, TGFB3, TMEM45A, TRPS1, TYMS, VAT1, ZWINT

Set: BRD-K64634304_Retinoic acid_MCF7_24.0_h_40.0_um
